Organism: Homo sapiens
Source: Enrichr library LINCS L1000 Chem Pert
Set type: genes differentially expressed after treatment with a drug or compound
Resource: https://clue.io/

Up-regulated or higher (58):
ABCD3, ACO2, ADD2, ADH5, AP3B1, APOA1, ATP6V0E2, B9D2, BATF, C6orf62, CACYBP, CBFA2T2, CBLL1, CDH3, CDHR1, CLCN7, CLEC4A, CLPX, DLGAP4, DNAJC9, DNTTIP2, DPM3, DSG2, EP400, EPS15,
ERC2-IT1, HSPA13, ITPR1, LYRM1, MAPKBP1, MYDGF, NAXD, NFIB, NMT1, NPAS1, OXA1L, POLR1HASP, SIKE1, SLC3A2, SMYD3, SSTR3, TALDO1, TANC2, ZNF821, ZNF839, ZNF84, ZNF862, ZNF93, ZNHIT1, ZNRF4,
ZP2, ZPBP, ZRSR2, ZSCAN12, ZSCAN16, ZYX, ZZEF1, ZZZ3

Down-regulated or lower (31):
- CLCNKB (chloride voltage-gated channel Kb)
- GYG2 (glycogenin 2)
- HTT (huntingtin)
- AAGAB (alpha and gamma adaptin binding protein)
- DPP6 (dipeptidyl peptidase like 6)
- IGFBP1 (insulin like growth factor binding protein 1)
- EDEM3 (ER degradation enhancing alpha-mannosidase like protein 3)
- REEP4 (receptor accessory protein 4)
- ATP5PD (ATP synthase peripheral stalk subunit d)
- CDC40 (cell division cycle 40)
- FAM149B1 (family with sequence similarity 149 member B1)
- CARMIL1 (capping protein regulator and myosin 1 linker 1)
- ARHGAP25 (Rho GTPase activating protein 25)
- CA4 (carbonic anhydrase 4)
- DSN1 (DSN1 component of MIS12 kinetochore complex)
- MELK (maternal embryonic leucine zipper kinase)
- CCL18 (C-C motif chemokine ligand 18)
- TBC1D1 (TBC1 domain family member 1)
- RAB11FIP2 (RAB11 family interacting protein 2)
- ATG3 (autophagy related 3)
- SH3BP5 (SH3 domain binding protein 5)
- COLGALT2 (collagen beta(1-O)galactosyltransferase 2)
- PIK3R4 (phosphoinositide-3-kinase regulatory subunit 4)
- CCL5 (C-C motif chemokine ligand 5)
- CACNB1 (calcium voltage-gated channel auxiliary subunit beta 1)
- HDAC6 (histone deacetylase 6)
- FAM153A (family with sequence similarity 153 member A)
- PMEPA1 (prostate transmembrane protein, androgen induced 1)
- AQP1 (aquaporin 1 (Colton blood group))
- EHMT1 (euchromatic histone lysine methyltransferase 1)
- DHRS7 (dehydrogenase/reductase 7)

Gene set: CPC009 HEPG2 6H-BRD-K94390040-10.0
